Set: TGFBR1_activemutant_291_GSE14523
Species: Homo sapiens
Database: Enrichr library Kinase Perturbations from GEO
Study: GSE14523
Set type: genes differentially expressed after knockdown, knockout, mutation or overexpression of the named gene
Resource: http://www.ncbi.nlm.nih.gov/geo/

Up-regulated or higher (300):
HIBADH COL25A1 ZNF526 TMEM260 GNGT2 LYPD1 RNF208 PHF24 TRAFD1 NKX2-3 TRPC3 UCP2 ACER3 MAF SYT7 TPT1 TNFRSF13B NEMF OSBPL7 ITGAL SKAP2 GNB3 LTC4S IGFBP7 MARK4
RPL15 PRKCB TSPO2 RAPGEF5 SNAP29 CYBC1 HKDC1 FOXRED1 RETREG1 RNF181 TM6SF1 SPON1 ARHGAP4 RPN2 ZSCAN29 YBEY PLOD1 SEMA3G RASAL3 KCNH3 EYA2 H1-2 IFNGR2 MFSD6 LIPA
TENM4 STAB1 LONRF2 INTS13 CHGA B3GNT7 GBP6 B2M ZBTB49 H1-6 GNA15 CCDC90B GPR3 ABHD5 VAPA ALDH7A1 PRRT4 ABHD4 RAB3D NOSTRIN GPATCH2L TFF3 ITGB7 L1CAM WNT10B
ADM2 RNF215 MPZ JPH4 ODAD3 ELP1 TRPC4AP ARPC5L CAMK1D SNX6 CMPK1 RNASE1 CYB5R1 GPR162 RNF130 SOX10 PLCG2 VPS11 CACNA1A PNCK PI4KA HTATIP2 GALNT3 WASHC3 ARHGAP30
MESD C8orf82 DOK7 SSTR2 LMF1 NTSR2 SNX4 PDLIM1 DERL1 SPNS3 ARHGEF6 MYZAP RAP1GAP CCDC3 DEGS2 ANO8 CR1L ASCC2 BFSP1 PRNP LAMP2 TSHB COG1 FAT3 EARS2
ZNF790 SLC25A39 PFKP TEPSIN FGFR3 SMAP1 RNF40 TTLL6 VWA8 SIAH1 SLC9B2 LHX5 IGBP1 PIK3AP1 DLGAP3 NOS1 SLA ATP1B2 KCNIP3 KRTAP4-9 DOCK2 ADPRHL1 LONP2 SSC5D HSD17B11
ZNF358 TRPV4 CBLL1 CYTH4 MCOLN3 TSPAN3 ARRB2 ZNF689 AGO4 SEM1 KCP CD84 P2RX7 SEZ6L2 CCDC57 ABCC5 PNPLA8 VAMP4 GMFG SLC3A2 EIF4EBP1 LIPE CFAP119 DISP2 KLHL15
TBCA TMBIM6 FUCA2 IAH1 RAB3IL1 MAG RNASE4 LONRF3 CTSA ACKR1 EGR4 DHRS7 KRT71 MSI1 ANGPTL3 PIGS CHL1 EXOSC6 LCP2 INPP5K STAP1 SLITRK2 KLC2 ATXN10 SARS1
ATP13A2 DSTYK FBXO27 PIK3CG RNF180 LRRC23 TNFRSF1B RTN4RL2 PHGDH ERBB3 ARHGEF7 RBMXL2 GRM2 NPC2 CCR5 TAPBPL RNASET2 RUFY3 SCRG1 OSM APLNR EEF2KMT LAPTM5 AKNAD1 H2BC18
NIPAL3 AGER MXRA8 DRAM2 MAN2B1 SHBG CTSV VAV1 CABP2 NFATC2 VSNL1 LGMN MMP24 LRP3 TEKTIP1 KLC4 NGFR SERPINB8 POFUT2 MGME1 LDHD MAP1LC3B MTHFD2 SOBP WDFY4
SPEM1 CTSD PAIP2 CCM2L CLDN16 LGI4 ZNF655 PLPPR3 DOCK8 RPS12 SLA2 NCKAP1L GFRA3 DNAJB13 MLPH MKRN1 MPV17 EFNA3 ZNF423 MMP15 CMC1 PDZD2 AOC1 PSD4 BCL6B
P2RY13 ARSB KANK3 HPGD NALCN NAGPA STAG3 PALD1 FBXO16 FOXL1 OLFML2A IL4R FMO3 RBKS DRC3 ASIP KCNS3 ENDOV PRSS36 TCEA2 CREG1 AP2M1 LBX1 IRF8 HEXB

Down-regulated or lower (300):
AACS AADAT ABCA7 ABRAXAS1 ADAM33 ADGRD1 AGPS AGRP AHCY AIPL1 ALG8 AMELY AMIGO2 ANKRD2 ANKS1A ANXA2 AP1AR APC2 ARHGEF28 ARHGEF4 ARID3A ARID3B ARMC2 ATP1B1 ATP5F1B
ATP6V1G2 BARD1 BBS1 BCL2L12 BDKRB1 BSN BTG4 C11orf96 C16orf95 C17orf100 C1D C1GALT1C1 C1orf56 C1S CA14 CA8 CAB39L CACNG1 CACNG7 CACNG8 CACYBP CALB2 CAPN12 CAPN13 CAPN2
CBLN1 CCDC120 CCNB1IP1 CCT6A CD3G CDC40 CDHR3 CDK2AP1 CES5A CFAP141 CFAP91 CFL1 CHMP4C CIT CNOT2 CNTFR COL23A1 COPS5 CPLANE2 CPNE9 CRPPA CSMD3 CUL2 CYP1A1 DAPK2
DCLK2 DEDD2 DHX15 DIDO1 DIO2 DMBX1 DNAAF10 DNAJA1 DOCK6 DPP3 DRP2 DSTN EFNB3 EFTUD2 EIF1AY ELAVL4 EML5 ERCC2 FAM162A FAM234B FAM53A FETUB FKBP1A FOXK2 FOXN4
FREY1 FRMD5 FSD2 GAPDH GART GATAD1 GOT2 GPD2 GPR149 GPR19 GPR35 GPRC5C GRHL3 GRIN3B GRTP1 GSPT2 GSTA5 GSTO1 GUCA1A HDAC1 HENMT1 HHATL HNRNPK HNRNPLL HOGA1
HPS1 HS2ST1 HSD11B1 IDO2 INCA1 INPP4A INTS10 IPO11 IYD KBTBD13 KCNJ11 KIRREL3 KRT80 LCA5L LEFTY1 LHX6 LINGO2 LNPK LRBA LRCH4 MBOAT4 MBTD1 MCM6 MDN1 MGARP
MGST2 MIER1 MPP4 MRPL15 MTFP1 MTHFD1 MYBPHL MYL6B MYO5B MYRF NAPB NCKAP5 NDST3 NDUFB4 NECAB3 NECTIN4 NEDD4L NEMP2 NEXMIF NFS1 NHLRC2 NKX2-4 NRN1 NTN5 NUDCD1
NUP85 NUTM1 OBI1 OLIG1 OR51B2 OTOF OTOP3 OTUD6B P2RX2 PANK1 PCARE PDSS2 PDZD9 PHACTR4 PIK3CD PIP5KL1 PKM PKN3 PKP2 PLEKHA7 PMEL PNMA2 PNPT1 POLI PPP1R9A
PPP4R3A PRCP PRDM2 PRKAR2A PROSER2 PRPF6 PSMA1 PSPC1 PTCRA PTGDS QRICH2 RAB37 RALGPS2 RBM15B RBM39 RBP7 RECQL RNF151 RNPC3 RPRD2 RPS27A RSPH1 RTTN RYR1 S100A6
SAA1 SAMD12 SCCPDH SDS SELENOF SEMA6C SERBP1 SERPIND1 SHD SHISAL2B SHLD2 SKP2 SLC16A11 SLC19A3 SLC25A40 SLC26A7 SLC4A11 SLC5A11 SLC6A11 SMPD3 SNRPN SOX7 SPACA9 SPAG1 SPATA17
SPATA3 SPATS1 SPMAP2 SPOPL SRSF6 SSMEM1 STK32B STRA6 SUMO1 SUPV3L1 SV2A TBX20 TCF25 TCL1A TIPARP TMCO6 TMEM158 TMEM8B TNFRSF14 TPBG TRAF1 TRPC5 TSFM TTPA TUBA1A
TUBA3E UBE2V2 UCHL5 UPF2 UROC1 USP9Y VAX1 VDAC3 VPS54 WDR38 WFDC1 WNT16 XPNPEP2 YWHAQ ZBBX ZBTB41 ZCCHC8 ZNF169 ZNF296 ZNF334 ZNF462 ZNF585A ZNF639 ZNF784 ZW10
